Organism: Homo sapiens
Source: Enrichr library LINCS L1000 Chem Pert
Set type: genes differentially expressed after treatment with a drug or compound
Resource: https://clue.io/

Up-regulated or higher (115):
KHDRBS2, PRKAG2, LGALS4, NEUROG3, BCKDK, CAPRIN1, ZXDC, CEP76, HDAC6, CCL25, TLCD3A, FSCN1, TANK, CACNG5, UBE2C, ST8SIA2, FOXC2, NPAS2, NCR3, PTK2B, ATP5F1D, TMPRSS3, AKR1B1, CTF1, BATF,
ASPN, IL22RA1, C5, ACTG1, CPD, CARMIL1, BCL10, HEMK1, CA4, ACSF2, ZXDB, NBR1, NCAPD2, PTMA, BRD3OS, ASRGL1, ATXN10, ESR1, MT1G, HSD17B11, ADH5, SMC1A, CAT, OTOF, CNTN1,
ITGA7, SMNDC1, LOX, JPT2, SPICE1, FERRY3, KHDRBS1, TAF6, ANKRD17, GPX1, HSP90B1, PLK1, CMPK1, IGHM, ARHGAP22, CTSS, GPR22, FLJ42627, CEP72, OPRM1, EMC7, HUS1, ALG12, SGF29, ARMC1,
CDC40, EPHA3, ITGA2B, E2F2, TBC1D1, FBXL12, MTMR7, HSPH1, MEIS3P1, ZWINT, CACNG4, ARHGAP28, ARL8B, ENDOU, CDH3, KNL1, SKIC2, UBQLN2, HHLA1, KAT6A, FN1, CCR9, CAPG, PLCE1, UGT8,
ATRX, AGO2, ZWILCH, MAP2K2, NTRK2, HNF4G, DICER1, AP2S1, CD93, NPTN, ABCA4, PTPRJ, AQP1, SYTL2, PAX4

Down-regulated or lower (80):
- AAMDC (adipogenesis associated Mth938 domain containing)
- ABCC6 (ATP binding cassette subfamily C member 6)
- ABCC8 (ATP binding cassette subfamily C member 8)
- ABCE1 (ATP binding cassette subfamily E member 1)
- ACAA1 (acetyl-CoA acyltransferase 1)
- ACKR4 (atypical chemokine receptor 4)
- ADCK2 (aarF domain containing kinase 2)
- ADGRF5 (adhesion G protein-coupled receptor F5)
- AFM (afamin)
- AKAP7 (A-kinase anchoring protein 7)
- AKAP8 (A-kinase anchoring protein 8)
- AKR1C1 (aldo-keto reductase family 1 member C1)
- AMBN (ameloblastin)
- ARHGAP15 (Rho GTPase activating protein 15)
- ASF1A (anti-silencing function 1A histone chaperone)
- ASGR1 (asialoglycoprotein receptor 1)
- ATP2A3 (ATPase sarcoplasmic/endoplasmic reticulum Ca2+ transporting 3)
- ATP6V1D (ATPase H+ transporting V1 subunit D)
- BABAM2 (BRISC and BRCA1 A complex member 2)
- BBLN (bublin coiled coil protein)
- BHMT2 (betaine--homocysteine S-methyltransferase 2)
- BLNK (B cell linker)
- BLOC1S1 (biogenesis of lysosomal organelles complex 1 subunit 1)
- BNIP3L (BCL2 interacting protein 3 like)
- CALCB (calcitonin related polypeptide beta)
- CALD1 (caldesmon 1)
- CASP10 (caspase 10)
- CBX4 (chromobox 4)
- CCDC28B (coiled-coil domain containing 28B)
- CCL11 (C-C motif chemokine ligand 11)
- CD46 (CD46 molecule)
- CDH2 (cadherin 2)
- CENPN (centromere protein N)
- CHIC2 (cysteine rich hydrophobic domain 2)
- COL6A1 (collagen type VI alpha 1 chain)
- COX11 (cytochrome c oxidase copper chaperone COX11)
- CPM (carboxypeptidase M)
- CPNE1 (copine 1)
- CREM (cAMP responsive element modulator)
- CSPG4 (chondroitin sulfate proteoglycan 4)
- CUL4B (cullin 4B)
- CYB5R2 (cytochrome b5 reductase 2)
- DAB1 (DAB adaptor protein 1)
- DDR1 (discoidin domain receptor tyrosine kinase 1)
- DKK3 (dickkopf Wnt signaling pathway inhibitor 3)
- DMPK (DM1 protein kinase)
- DNAJC2 (DnaJ heat shock protein family (Hsp40) member C2)
- ELSPBP1 (epididymal sperm binding protein 1)
- EPOR (erythropoietin receptor)
- EPX (eosinophil peroxidase)
- FLAD1 (flavin adenine dinucleotide synthetase 1)
- GALR3 (galanin receptor 3)
- GAPDH (glyceraldehyde-3-phosphate dehydrogenase)
- GNPAT (glyceronephosphate O-acyltransferase)
- H2BC8 (H2B clustered histone 8)
- HDLBP (high density lipoprotein binding protein)
- HESX1 (HESX homeobox 1)
- HSD17B12 (hydroxysteroid 17-beta dehydrogenase 12)
- ID4 (inhibitor of DNA binding 4)
- IFRD2 (interferon related developmental regulator 2)
- IKBKE (inhibitor of nuclear factor kappa B kinase subunit epsilon)
- JPT2 (Jupiter microtubule associated homolog 2)
- MIR9-1HG (MIR9-1 host gene)
- PIK3R4 (phosphoinositide-3-kinase regulatory subunit 4)
- PLEKHJ1 (pleckstrin homology domain containing J1)
- PPAT (phosphoribosyl pyrophosphate amidotransferase)
- PPIG (peptidylprolyl isomerase G)
- PPP1R17 (protein phosphatase 1 regulatory subunit 17)
- PSG6 (pregnancy specific beta-1-glycoprotein 6)
- PSMD2 (proteasome 26S subunit ubiquitin receptor, non-ATPase 2)
- PSMD9 (proteasome 26S subunit, non-ATPase 9)
- PTK2 (protein tyrosine kinase 2)
- PUM2 (pumilio RNA binding family member 2)
- RSRP1 (arginine and serine rich protein 1)
- SPRED2 (sprouty related EVH1 domain containing 2)
- SQOR (sulfide quinone oxidoreductase)
- STAT3 (signal transducer and activator of transcription 3)
- TMED10 (transmembrane p24 trafficking protein 10)
- TUBB6 (tubulin beta 6 class V)
- VCP (valosin containing protein)

Gene set: CPC006 HA1E 6H-ursolic acid-70.07
